BRD-K64634304_Retinoic acid_RKO_6.0_h_40.0_um
Homo sapiens, Harmonizome dataset LINCS L1000 CMAP Signatures of Differentially Expressed Genes for Small Molecules

Set type: small molecule perturbation
Association: gene-small molecule associations by differential expression of gene following small molecule perturbation
Measurement: gene expression by L1000 assay

Increased expression (64):
CD36, TXNRD1, 1060P11.3, AUTS2, NID1, IGFBP2, PBX1, GAS6, ETV1, SLC38A1, GSE1, CERS6, FST, KRT19, S100A14, CELF2, BEX4, ACOX2, EMP2, MAT2A, PTGDS, KCNK3, IFNAR1, AREG, SPON2,
IGLV3-19, HOXB2, CA12, BEX1, LGALS3, STAB1, CHMP4A, IGFBP5, GJA1, BMP4, RTN2, GSTA1, HLA-DQA1, DKK3, SLC7A7, LAMP3, GATA3, ANPEP, EPHX1, PEG10, FABP4, GATA6, VAMP1, ATP6V1C1, FHOD3,
IPO13, NRN1, TFPI2, HLA-DPA1, HMOX1, TLE2, CCN1, FZD7, SERPINF1, CEP15, ATN1, CCN2, CCND2, CRABP2

Decreased expression (65):
- ABAT (4-aminobutyrate aminotransferase)
- ACTG2 (actin gamma 2, smooth muscle)
- ADGRA3 (adhesion G protein-coupled receptor A3)
- ADGRG6 (adhesion G protein-coupled receptor G6)
- ANKRD10 (ankyrin repeat domain 10)
- ATP6V0E2 (ATPase H+ transporting V0 subunit e2)
- ATP8A1 (ATPase phospholipid transporting 8A1)
- BCL6 (BCL6 transcription repressor)
- CAMSAP2 (calmodulin regulated spectrin associated protein family member 2)
- CASP2 (caspase 2)
- CCDC86 (coiled-coil domain containing 86)
- CD59 (CD59 molecule (CD59 blood group))
- CDC25A (cell division cycle 25A)
- CDC42 (cell division cycle 42)
- CDKN1B (cyclin dependent kinase inhibitor 1B)
- CDKN1C (cyclin dependent kinase inhibitor 1C)
- CLU (clusterin)
- COL3A1 (collagen type III alpha 1 chain)
- CPS1 (carbamoyl-phosphate synthase 1)
- CSRP1 (cysteine and glycine rich protein 1)
- CST3 (cystatin C)
- CXCL13 (C-X-C motif chemokine ligand 13)
- CYB5R1 (cytochrome b5 reductase 1)
- DBN1 (drebrin 1)
- DNAJB1 (DnaJ heat shock protein family (Hsp40) member B1)
- DNAJB6 (DnaJ heat shock protein family (Hsp40) member B6)
- EIF5A (eukaryotic translation initiation factor 5A)
- FABP5 (fatty acid binding protein 5)
- FOLR1 (folate receptor alpha)
- FXYD5 (FXYD domain containing ion transport regulator 5)
- HSPA6 (heat shock protein family A (Hsp70) member 6)
- HSPH1 (heat shock protein family H (Hsp110) member 1)
- IFITM1 (interferon induced transmembrane protein 1)
- IFITM2 (interferon induced transmembrane protein 2)
- IFITM3 (interferon induced transmembrane protein 3)
- IKZF1 (IKAROS family zinc finger 1)
- LYZ (lysozyme)
- MARCKSL1 (MARCKS like 1)
- NAV2 (neuron navigator 2)
- NFATC3 (nuclear factor of activated T cells 3)
- PAN2 (poly(A) specific ribonuclease subunit PAN2)
- PEBP1 (phosphatidylethanolamine binding protein 1)
- PIK3R1 (phosphoinositide-3-kinase regulatory subunit 1)
- PLA2G4A (phospholipase A2 group IVA)
- PLEKHB1 (pleckstrin homology domain containing B1)
- PLSCR3 (phospholipid scramblase 3)
- POLR2I (RNA polymerase II subunit I)
- PSENEN (presenilin enhancer, gamma-secretase subunit)
- QDPR (quinoid dihydropteridine reductase)
- RPS21 (ribosomal protein S21)
- SACS (sacsin molecular chaperone)
- SCML1 (Scm polycomb group protein like 1)
- SRC (SRC proto-oncogene, non-receptor tyrosine kinase)
- SRSF6 (serine and arginine rich splicing factor 6)
- STK39 (serine/threonine kinase 39)
- TAX1BP3 (Tax1 binding protein 3)
- TBCB (tubulin folding cofactor B)
- TEX10 (testis expressed 10)
- TJP2 (tight junction protein 2)
- TLE1 (TLE family member 1, transcriptional corepressor)
- TM4SF1 (transmembrane 4 L six family member 1)
- TNFRSF10B (TNF receptor superfamily member 10b)
- UCHL1 (ubiquitin C-terminal hydrolase L1)
- WDR1 (WD repeat domain 1)
- YWHAE (tyrosine 3-monooxygenase/tryptophan 5-monooxygenase activation protein epsilon)
